Capmatinib_KATO III
Homo sapiens, Harmonizome dataset Tahoe Therapeutics Tahoe 100M Perturbation Atlas

Capmatinib perturbation in KATO III cell line (Tahoe Therapeutics)

Set type: drug perturbation
Association: gene-drug perturbation associations by differential expression of gene following drug perturbation
Measurement: gene expression by RNA-seq

Increased expression (100):
- CTNNB1 (catenin beta 1)
- LMO7 (LIM domain 7)
- SPTBN1 (spectrin beta, non-erythrocytic 1)
- BCL2L1 (BCL2 like 1)
- AHR (aryl hydrocarbon receptor)
- PTPRK (protein tyrosine phosphatase receptor type K)
- MACC1 (MET transcriptional regulator MACC1)
- RNF213 (ring finger protein 213)
- SEPTIN9 (septin 9)
- MYOF (myoferlin)
- NEDD4L (NEDD4 like E3 ubiquitin protein ligase)
- EXT1 (exostosin glycosyltransferase 1)
- TJP1 (tight junction protein 1)
- KRT18 (keratin 18)
- MCU (mitochondrial calcium uniporter)
- TMC5 (transmembrane channel like 5)
- TNFRSF21 (TNF receptor superfamily member 21)
- LCN2 (lipocalin 2)
- STAT1 (signal transducer and activator of transcription 1)
- ZC3H12B (zinc finger CCCH-type containing 12B)
- SP100 (SP100 nuclear body protein)
- IFI6 (interferon alpha inducible protein 6)
- INTS6 (integrator complex subunit 6)
- PARP14 (poly(ADP-ribose) polymerase family member 14)
- CEACAM6 (CEA cell adhesion molecule 6)
- SH3RF1 (SH3 domain containing ring finger 1)
- CTNND1 (catenin delta 1)
- HSPA8 (heat shock protein family A (Hsp70) member 8)
- ITGA2 (integrin subunit alpha 2)
- IMMP2L (inner mitochondrial membrane peptidase subunit 2)
- SLC7A11 (solute carrier family 7 member 11)
- CREBBP (CREB binding lysine acetyltransferase)
- CALR (calreticulin)
- TMTC2 (transmembrane O-mannosyltransferase targeting cadherins 2)
- NCEH1 (neutral cholesterol ester hydrolase 1)
- FNDC3B (fibronectin type III domain containing 3B)
- ST14 (ST14 transmembrane serine protease matriptase)
- DSPP (dentin sialophosphoprotein)
- POF1B (POF1B actin binding protein)
- MYO1E (myosin IE)
- ZSWIM6 (zinc finger SWIM-type containing 6)
- YWHAG (tyrosine 3-monooxygenase/tryptophan 5-monooxygenase activation protein gamma)
- HUWE1 (HECT, UBA and WWE domain containing E3 ubiquitin protein ligase 1)
- VCL (vinculin)
- GPHN (gephyrin)
- SLC20A2 (solute carrier family 20 member 2)
- SPTAN1 (spectrin alpha, non-erythrocytic 1)
- ASPH (aspartate beta-hydroxylase)
- EIF2AK2 (eukaryotic translation initiation factor 2 alpha kinase 2)
- CATSPERB (catsper channel auxiliary subunit beta)
- RASEF (RAS and EF-hand domain containing)
- NCOA7 (nuclear receptor coactivator 7)
- LPP (LIM domain containing preferred translocation partner in lipoma)
- ATM (ATM serine/threonine kinase)
- TM4SF1 (transmembrane 4 L six family member 1)
- WWOX (WW domain containing oxidoreductase)
- PLSCR1 (phospholipid scramblase 1)
- VPS13B (vacuolar protein sorting 13 homolog B)
- AKAP13 (A-kinase anchoring protein 13)
- CASK (calcium/calmodulin dependent serine protein kinase)
- KLF6 (KLF transcription factor 6)
- EFNB2 (ephrin B2)
- SMAD3 (SMAD family member 3)
- RPS4X (ribosomal protein S4 X-linked)
- RBM47 (RNA binding motif protein 47)
- NFIB (nuclear factor I B)
- SPIDR (scaffold protein involved in DNA repair)
- CADPS2 (calcium dependent secretion activator 2)
- SLCO1B3-SLCO1B7 (SLCO1B3-SLCO1B7 readthrough)
- CEMIP2 (cell migration inducing hyaluronidase 2)
- MACROD2 (mono-ADP ribosylhydrolase 2)
- CTBP2 (C-terminal binding protein 2)
- UGT1A6 (UDP glucuronosyltransferase family 1 member A6)
- STK24 (serine/threonine kinase 24)
- SLC38A2 (solute carrier family 38 member 2)
- LIPH (lipase H)
- LLGL2 (LLGL scribble cell polarity complex component 2)
- PHF14 (PHD finger protein 14)
- MBNL1 (muscleblind like splicing regulator 1)
- SIK3 (SIK family kinase 3)
- RABGEF1 (RAB guanine nucleotide exchange factor 1)
- ARIH1 (ariadne RBR E3 ubiquitin protein ligase 1)
- SFTPA2 (surfactant protein A2)
- RIGI (RNA sensor RIG-I)
- TOB1 (transducer of ERBB2, 1)
- PDE4D (phosphodiesterase 4D)
- KLF5 (KLF transcription factor 5)
- AEBP2 (AE binding protein 2)
- DST (dystonin)
- DOCK5 (dedicator of cytokinesis 5)
- PPP6R3 (protein phosphatase 6 regulatory subunit 3)
- BPTF (bromodomain PHD finger transcription factor)
- XAF1 (XIAP associated factor 1)
- GDA (guanine deaminase)
- MX1 (MX dynamin like GTPase 1)
- STAT3 (signal transducer and activator of transcription 3)
- ALCAM (activated leukocyte cell adhesion molecule)
- ZC3HAV1 (zinc finger CCCH-type containing, antiviral 1)
- CFAP161 (cilia and flagella associated protein 161)
- CUX1 (cut like homeobox 1)

Decreased expression (100):
- NPSR1 (neuropeptide S receptor 1)
- PDIA3 (protein disulfide isomerase family A member 3)
- HSP90B1 (heat shock protein 90 beta family member 1)
- TMSB10 (thymosin beta 10)
- CEMIP (cell migration inducing hyaluronidase 1)
- RPS6 (ribosomal protein S6)
- POTEF (POTE ankyrin domain family member F)
- WDR45B (WD repeat domain 45B)
- EEPD1 (endonuclease/exonuclease/phosphatase family domain containing 1)
- VEGFA (vascular endothelial growth factor A)
- ESYT2 (extended synaptotagmin 2)
- RPL35A (ribosomal protein L35a)
- NDRG1 (N-myc downstream regulated 1)
- AGR2 (anterior gradient 2, protein disulphide isomerase family member)
- P4HA1 (prolyl 4-hydroxylase subunit alpha 1)
- P4HB (prolyl 4-hydroxylase subunit beta)
- GOLGA4 (golgin A4)
- FTH1 (ferritin heavy chain 1)
- HMGA1 (high mobility group AT-hook 1)
- FTL (ferritin light chain)
- ITGB4 (integrin subunit beta 4)
- MAML2 (mastermind like transcriptional coactivator 2)
- GARS1 (glycyl-tRNA synthetase 1)
- S100A6 (S100 calcium binding protein A6)
- PTMA (prothymosin alpha)
- MINDY2 (MINDY lysine 48 deubiquitinase 2)
- ZNF292 (zinc finger protein 292)
- EMP1 (epithelial membrane protein 1)
- LOC112694756 (uncharaterized LOC112694756)
- PGK1 (phosphoglycerate kinase 1)
- FAM13A (family with sequence similarity 13 member A)
- ZCCHC7 (zinc finger CCHC-type containing 7)
- ITGA6 (integrin subunit alpha 6)
- NEDD9 (neural precursor cell expressed, developmentally down-regulated 9)
- RBCK1 (RANBP2-type and C3HC4-type zinc finger containing 1)
- PPDPF (pancreatic progenitor cell differentiation and proliferation factor)
- CLDN7 (claudin 7)
- CD46 (CD46 molecule)
- H1-0 (H1.0 linker histone)
- IARS1 (isoleucyl-tRNA synthetase 1)
- ANLN (anillin, actin binding protein)
- KDM2A (lysine demethylase 2A)
- ERO1A (endoplasmic reticulum oxidoreductase 1 alpha)
- AGR3 (anterior gradient 3, protein disulphide isomerase family member)
- PHLDA1 (pleckstrin homology like domain family A member 1)
- TAX1BP1 (Tax1 binding protein 1)
- KMT2E (lysine methyltransferase 2E (inactive))
- KDM3A (lysine demethylase 3A)
- ANO1 (anoctamin 1)
- SLC2A1 (solute carrier family 2 member 1)
- SLC38A1 (solute carrier family 38 member 1)
- PPARG (peroxisome proliferator activated receptor gamma)
- NCOR2 (nuclear receptor corepressor 2)
- GMDS (GDP-mannose 4,6-dehydratase)
- SETD5 (SET domain containing 5)
- TNIK (TRAF2 and NCK interacting kinase)
- LRRFIP1 (LRR binding FLII interacting protein 1)
- EIF2S2 (eukaryotic translation initiation factor 2 subunit beta)
- CCNY (cyclin Y)
- TPD52 (tumor protein D52)
- ZKSCAN1 (zinc finger with KRAB and SCAN domains 1)
- LYZ (lysozyme)
- DLC1 (DLC1 Rho GTPase activating protein)
- GPRC5A (G protein-coupled receptor class C group 5 member A)
- RAB6A (RAB6A, member RAS oncogene family)
- MAP1LC3B (microtubule associated protein 1 light chain 3 beta)
- ZMYND8 (zinc finger MYND-type containing 8)
- UBA6 (ubiquitin like modifier activating enzyme 6)
- ADAM9 (ADAM metallopeptidase domain 9)
- DLG1 (discs large MAGUK scaffold protein 1)
- RPLP1 (ribosomal protein lateral stalk subunit P1)
- PDIA6 (protein disulfide isomerase family A member 6)
- SREBF2 (sterol regulatory element binding transcription factor 2)
- SYNE2 (spectrin repeat containing nuclear envelope protein 2)
- HSD17B12 (hydroxysteroid 17-beta dehydrogenase 12)
- PPP2R2A (protein phosphatase 2 regulatory subunit Balpha)
- BTG1 (BTG anti-proliferation factor 1)
- AUTS2 (activator of transcription and developmental regulator AUTS2)
- SPINT2 (serine peptidase inhibitor, Kunitz type 2)
- DEK (DEK proto-oncogene)
- TMBIM1 (transmembrane BAX inhibitor motif containing 1)
- HSPA5 (heat shock protein family A (Hsp70) member 5)
- TMCC1 (transmembrane and coiled-coil domain family 1)
- CAMK2N1 (calcium/calmodulin dependent protein kinase II inhibitor 1)
- EIF1 (eukaryotic translation initiation factor 1)
- GFPT1 (glutamine--fructose-6-phosphate transaminase 1)
- PERP (p53 apoptosis effector related to PMP22)
- RBPJ (recombination signal binding protein for immunoglobulin kappa J region)
- EHBP1 (EH domain binding protein 1)
- PICALM (phosphatidylinositol binding clathrin assembly protein)
- PTEN (phosphatase and tensin homolog)
- PABPC1 (poly(A) binding protein cytoplasmic 1)
- PFN1 (profilin 1)
- RBM39 (RNA binding motif protein 39)
- ENO1 (enolase 1)
- CEACAM5 (CEA cell adhesion molecule 5)
- RNMT (RNA guanine-7 methyltransferase)
- TAF1D (TATA-box binding protein associated factor, RNA polymerase I subunit D)
- WASF2 (WASP family member 2)
- SMC4 (structural maintenance of chromosomes 4)
